BRD-K36347292
Homo sapiens, Harmonizome dataset LINCS L1000 CMAP Chemical Perturbation Consensus Signatures

Set type: small molecule perturbation
Association: gene-small molecule associations by differential expression of gene following small molecule perturbation
Measurement: gene expression by L1000 assay

Increased expression (289):
PSKH1, MORN1, RPL13, C1orf35, RPLP2, POLDIP2, TSNAXIP1, AGPAT2, TNPO2, RPL10A, ABR, RPL9, EPN1, RPL30, LIPE, PLTP, MPI, GAMT, PGM1, RPS3, TMEM161A, PBX2P1, PRSS22, CIDEC, HTR2B,
A4GALT, ST3GAL2, TUBA4B, ZNF592, TCF3, ERN2, OSBPL9, CRLF1, POM121, MFNG, AQP7, RPS6, MYCNOS, GUCA1B, ITGB3, VRTN, FBN1, PITPNM1, DOCK2, SCAND2P, PLN, PTGES2, TGIF2, APOBEC3F, PLCH2,
RPS13, GALK1, KCNH4, PSTPIP1, GJC2, KCNIP2, PKD2L1, AAAS, ZBTB7B, MXD4, HMX1, PIGZ, GBX1, TSPAN1, ARID3A, SLC37A1, BAG1, ADRB3, DNAAF11, TTPAL, LMX1B, TULP4, PIGP, CELA2B, PDE9A,
SCNM1, PRDX6, SIL1, CPA3, RPL35, SEM1, POU2F2, CUEDC2, HINT1, PLPPR3, EVX1, REC8, IDH2, CEBPE, PHKG2, RPLP0, THEMIS2, DAPK1, PSMD4, MYL3, PNLIPRP1, PLEKHJ1, IBA57, MC1R, RFX2,
IL4R, SAMD14, UBTD1, CYBA, RHAG, GLI1, CCL18, SIT1, GPR162, GPX3, FOXJ1, SRCAP, TNNC1, SH3PXD2A, TEKT2, PITX3, IL3RA, ESPN, NFKBIL1, DDR1, NPEPPS, MFAP2, PCDHB12, SIGLEC9, RRP1,
DNAH3, PRKCG, PIAS3, ZFTRAF1, VWA7, HPS1, RPL27A, EPHA4, STK11, FAM124B, CYP46A1, GPX7, TRIM25, PADI1, RPL29, CHPF2, CFAP298, DRC11, CBX6, LRRC41, ADA, MARCHF2, GEMIN7, ADAM28, SLC9D1,
PLXNB1, CHRNB2, TCAP, MGAT3, CRYZL1, TUBA8, PCDHA5, ABCG4, BTN2A3P, KIT, NBR2, PSMC3, CYTH3, RPL4, KCNAB3, ATP8B2, OBSCN, PDE1B, STK24, TPSG1, CHRNA3, CSTB, MMP14, RFX1, GNB1L,
TPPP, SOX2, ZMYND10, PTCRA, PML, NDUFA7, XRCC1, CLCN6, BTNL3, LILRB3, PAQR6, RPL18, DSPP, GALNT2, CRYL1, ZBTB16, GJA3, POLR3C, ZSWIM1, RAPGEF1, PNMA3, CHD1L, AP4M1, NOS1, RPL13A,
FCER1A, MUC4, UCHL1, POMT2, ZNF276, ARHGDIG, ALDH18A1, TRAPPC9, NUDT18, RBM17, CLDN9, DNAAF1, C10orf95, LINC01260, PSMB4, PIP5K1B, DCAKD, ACVR2B, VILL, SEPTIN8, RDX, ATF7IP2, CCDC40, DNAH7, BOLA1,
KCNG2, TREML2, TET3, MYBPC3, CDH22, OPLAH, PYY, VEGFB, PPP2R5D, GRK1, LOXL1, ROM1, RPS15, LRP8, TRPC2, SACK1E, EFEMP2, MYO1E, KRT83, CEACAM4, PPP5C, PHLDA3, PSMD11, TULP1, FSD1,
SLC18A3, CUTC, KPNA3, NIPSNAP1, SIK2, KMT2D, NOS2, SERPINA1, CCDC69, CAPN3, DUSP22, TCF15, PYY2, GALT, SLC19A1, RBM19, TUT1, FAM215A, BCL2L10, ADCY8, ALDH3B1, TNS4, ANKRD2, MUC16, SLC18A2,
CDT1, CNPY2, LFNG, SAMD4B, SAA4, MMP28, HOXB3, TRNAU1AP, SYNGR3, GHSR, ENDOG, FOLR2, FGF6, MTNR1B

Decreased expression (270):
NCKAP1, NME1, DDAH1, TSN, BUB3, LIN7C, H2AZ1, LINC00588, SGCG, PCNX4, DDX18, AIRIM, HNRNPA2B1, EXT1, TRA2B, UBR7, PRKAR1A, PLAAT1, LAPTM4A, YIPF4, SEMA3E, KAT2B, DENR, ACTR3, GRM5,
OR2B2, NDUFA5, GNG12, KCTD3, FGF4, NXT2, ECT2, GHR, PCSK1, IL13RA2, UFM1, ZNF302, ARSJ, ZNF112, INSIG2, NPTX2, FKBP1A, ACTL6A, ST8SIA1, KRTAP4-7, BLZF1, HNRNPH1, CNTN1, MMP27, H2BC5,
APOOL, EHHADH, GPR19, PPEF1, SUN1, UBA5, PBLD, GRM7, KLF11, NPC1L1, SLITRK3, SSPN, RAB3GAP1, RND3, UBE2D3, GLOD4, STC2, ARHGEF12, ATG2B, FGF12, ACADSB, CLCN5, TRPS1, NOAZFP, PCLO,
NLGN1, SOS2, SMC5, SCGB2A2, CILK1, IFRD1, SNX16, B3GALT2, TOM1L1, ZBTB6, DDX3X, DNAJB14, DNAJC28, CSRP2, PPIP5K2, CAMSAP2, KARS1, NETO2, ZNF223, WWP1, PPT1, MTHFD2L, STXBP3, SEC23B, PTPRK,
ACTR3B, ATP6AP2, REST, NGLY1, RIC3, HLA-F-AS1, AADAC, PUM2, SIRT1, CEP97, EIF1AX, SLC25A16, APPL1, CA10, NEK1, RINT1, SDCBP, WDCP, RAP1GAP2, KRT12, SLC16A2, DCC, SOCS6, ZBTB11, ITSN2,
PGRMC2, ZNF146, SEMG1, TRMT5, CMKLR2, SEC14L1P1, UTP18, CDH13, BTG4, RAB17, LRRTM4, SEPTIN10, ZNF23, RBM22, METTL4, CDC7, NAP1L1, TRPC4, MSN, CCDC93, SPAST, HADHB, STAG2, SCRN3, ST3GAL1,
FCN2, KCNJ3, PAIP1, ZNF263, PLK2, RBM28, ALDH9A1, TEAD1, MTMR8, AP1AR, ERI2, IMMT, PMCHL1, C10orf88, CBLL1, VPS13A, PCMTD2, RB1CC1, ARHGAP29, AMELX, UBA2, KRIT1, MKKS, APP, NGFR,
SYNJ2BP, DLG3, KLF10, CYP39A1, ZNF440, MINAR1, PAPOLA, THAP10, HMGB2, ZNF410, BTBD8, PPP2R5C, PIK3C2G, USP1, BBS10, YRDC, KCNJ10, RAD17, GLRB, RAPGEF4, MYO9A, G3BP2, TTLL7, MYBL1, CROCCP3,
CHAC1, RAB7A, DUSP6, NHLRC2, CEMIP, TUBA1B, GDAP2, ANK3, MMP20, EIF1, ENOPH1, ATG10, RPL23AP7, CYP4A11, PGRMC1, RAB8A, KRTAP1-3, CHMP3, EMC1, ARL15, KLHL20, DEK, LBH, CERS6, ZNF480,
SS18L1, THAP9, CYP3A7, HNRNPH2, PRELID3B, TOMM70, ARHGAP5, MFAP3L, KCNMA1, MKLN1, ZBTB24, ARHGEF26, CEP15, ACAP2, SAYSD1, UBE3A, DIAPH3, TMCO1, HNRNPH3, IKZF2, SRD5A1, HLA-DRB6, PIP, SEMA3A, RAB11A,
ABCC8, PRRG1, PAK2, ZMYM1, BDNF, MCM6, INHBE, CCDC121, WDR45B, NOVA1, NARS1, IFNA5, DNAJC12, SEC22A, PLAC1, ZNF268, FNBP1L, CD5L, CYP2U1, PPP1R9A
